Set: CPC001 HCC515 24H-tws119-10.0
Species: Homo sapiens
Database: Enrichr library LINCS L1000 Chem Pert
Set type: genes differentially expressed after treatment with a drug or compound
Resource: https://clue.io/

Up-regulated or higher (120):
DTL, NFIB, CRTAP, ENPP1, PCDH7, DNASE2, COPS8, IGHM, PPP1R14B, MAP7D3, ZNF10, RASA1, MEAK7, H2BC4, ADRA1A, ITPKA, CHERP, FBXO24, HLA-DRA, CLDN18, PMS2P1, MARS1, NTRK2, CDH9, OPTN,
DYNC1LI2, CACNA1D, ABI2, ASRGL1, TGM2, KIF18B, CCT8L2, ADCY9, CCL25, BTF3P11, SLC27A3, ABI3BP, AMOT, C6orf62, BCL7C, BTN2A1, TAOK2, EMX1, ZNF783, BMAL1, ZNHIT6, HAT1, NPM1, PRNP, CLCNKB,
TOX4, EI24, DSP, CASQ2, SASH3, SMIM7, TRAPPC6A, CDC14B, GPR161, ABR, ZNHIT3, TRIM13, DNAJA2, ZNHIT2, CLSTN3, PROM1, NR0B2, EP300, CHN1, CENPQ, ASCL1, ANKRD12, BRD3OS, GINS2, AP3S2,
ITPR2, PRX, CYP2A7P1, CEP104, LEPR, PNP, APOOL, KIRREL1, PRPH, CEP135, ASB4, CD81, CBLL1, DEFB1, GAR1, BAIAP3, ABHD2, WIPF2, AOX1, COPS7B, LSM14A, TM4SF1, IL16, B3GNT3, CCND2,
PRL, PRKX, ATP2A2, CTRB2, TCP11L1, COX7A2, CCHCR1, IFT81, CA3, RGS9, GNG5, DIPK2B, ELK4, ZNF79, KIR3DX1, OR10J1, MNAT1, APMAP, TMEM230, ATP6V0E1

Down-regulated or lower (152):
ABCF2, ACSBG1, ADAM23, ADAMTS2, ADCY1, ADGRE3, ADRB2, AGK, AKR1B1, ALOX12, ALOX12B, ALX3, AMACR, AMD1, AMDHD2, AMH, ANGPTL2, ANKRA2, ANO10, ANXA3, AP1M2, ARHGAP33, ARHGAP35, ARL1, ARL4D,
ARMC9, ARPC2, ART3, ASIC2, ATF4, ATP2C1, ATP6V1D, ATP8B4, BABAM2, BACH1, BCAT1, BCL6, BCL7A, BCLAF1, BHLHE40, BIRC2, BLCAP, BTBD7, C7, CA14, CA4, CACNB1, CADM4, CAPN10, CARMIL1,
CCND2, CCR9, CD36, CD46, CD6, CDC16, CDC40, CDH17, CDV3, CEBPE, CEP131, CEP72, CES3, CHAT, CHRNA4, CIAO3, CIB2, CIZ1, CLCA2, CNOT4, COL10A1, COL5A1, COX5B, CPNE6, CREB1,
CSPP1, CTRL, DCAKD, DDX18, DHRS9, DKC1, DNAJC1, DUSP3, EED, EIF2B3, F11R, FAM149A, FAM149B1, FDFT1, FOLH1, GABRG2, GABRR2, GLP2R, GNAS, GP9, GPR137, GPR22, GPX7, GTF2E2, GUCY1A2,
GYG2, HBB, HCN2, HDAC6, HDLBP, HEMK1, HES1, HFE, HLA-DMA, HLA-DRA, HMG20B, HMGN2, HOMER2, HSP90AA1, IKBKE, ILK, JPT2, KCNJ12, KDELR2, KIF14, KIF2C, KIF5C, KIFBP, LDB3, LINC00574,
LINC01565, LSR, MRPL12, NENF, NOSIP, OLFML2B, PCM1, PIGB, PLEKHH3, PSMD9, PTPRC, PTPRF, PUF60, PXN, RITA1, RNH1, SACK1E, SH3BP5, SLC37A4, SMAD3, SMNDC1, TFAP2A, TGFBR2, TRAM2, ZC2HC1C,
ZNF821, ZNF862
